Gene set: Loperamide (hydrochloride)_A498
Species: Homo sapiens
Database: Harmonizome dataset Tahoe Therapeutics Tahoe 100M Perturbation Atlas
Description: Loperamide (hydrochloride) perturbation in A498 cell line (Tahoe Therapeutics)
Set type: drug perturbation
Association: gene-drug perturbation associations by differential expression of gene following drug perturbation
Measurement: gene expression by RNA-seq

Increased expression (100):
- CXCL8 (C-X-C motif chemokine ligand 8)
- FTL (ferritin light chain)
- DDIT4 (DNA damage inducible transcript 4)
- CCL2 (C-C motif chemokine ligand 2)
- HSP90AB1 (heat shock protein 90 alpha family class B member 1)
- HSP90B1 (heat shock protein 90 beta family member 1)
- RPS6 (ribosomal protein S6)
- AKR1B1 (aldo-keto reductase family 1 member B)
- HSPD1 (heat shock protein family D (Hsp60) member 1)
- RPL23 (ribosomal protein L23)
- WAC (WW domain containing adaptor with coiled-coil)
- GDF15 (growth differentiation factor 15)
- RPS8 (ribosomal protein S8)
- UGCG (UDP-glucose ceramide glucosyltransferase)
- GOLGA4 (golgin A4)
- SPAG9 (sperm associated antigen 9)
- RAB1A (RAB1A, member RAS oncogene family)
- HSP90AA1 (heat shock protein 90 alpha family class A member 1)
- RPL26 (ribosomal protein L26)
- NAP1L1 (nucleosome assembly protein 1 like 1)
- YWHAQ (tyrosine 3-monooxygenase/tryptophan 5-monooxygenase activation protein theta)
- CSF1 (colony stimulating factor 1)
- LRRFIP2 (LRR binding FLII interacting protein 2)
- RPL35A (ribosomal protein L35a)
- CADM1 (cell adhesion molecule 1)
- ANKRD33B (ankyrin repeat domain 33B)
- ACBD3 (acyl-CoA binding domain containing 3)
- CXCL3 (C-X-C motif chemokine ligand 3)
- DSTN (destrin, actin depolymerizing factor)
- B2M (beta-2-microglobulin)
- CD70 (CD70 molecule)
- CAVIN1 (caveolae associated protein 1)
- PRPF40A (pre-mRNA processing factor 40A)
- USP3 (ubiquitin specific peptidase 3)
- PRRC1 (proline rich coiled-coil 1)
- ATP13A3 (ATPase 13A3)
- PTMA (prothymosin alpha)
- ZFP36L1 (ZFP36 like 1 zinc finger CCCH-type)
- KTN1 (kinectin 1)
- CALM2 (calmodulin 2)
- FXR1 (FMR1 autosomal homolog 1)
- DENND2B (DENN domain containing 2B)
- NPM1 (nucleophosmin 1)
- VCAM1 (vascular cell adhesion molecule 1)
- DYRK1A (dual specificity tyrosine phosphorylation regulated kinase 1A)
- UBA6 (ubiquitin like modifier activating enzyme 6)
- G3BP1 (G3BP stress granule assembly factor 1)
- PRRC2C (proline rich coiled-coil 2C)
- RPLP1 (ribosomal protein lateral stalk subunit P1)
- RPLP0 (ribosomal protein lateral stalk subunit P0)
- XPO1 (exportin 1)
- MLEC (malectin)
- RAB2A (RAB2A, member RAS oncogene family)
- RAB18 (RAB18, member RAS oncogene family)
- ELF3 (E74 like ETS transcription factor 3)
- BIRC3 (baculoviral IAP repeat containing 3)
- TOP2A (DNA topoisomerase II alpha)
- RNF145 (ring finger protein 145)
- SLMAP (sarcolemma associated protein)
- QKI (QKI, KH domain containing RNA binding)
- RPS2 (ribosomal protein S2)
- NFKBIA (NFKB inhibitor alpha)
- ANXA5 (annexin A5)
- RIPK2 (receptor interacting serine/threonine kinase 2)
- HMGB2 (high mobility group box 2)
- CSTB (cystatin B)
- EIF1 (eukaryotic translation initiation factor 1)
- SF3B1 (splicing factor 3b subunit 1)
- BZW1 (basic leucine zipper and W2 domains 1)
- RSRC2 (arginine and serine rich coiled-coil 2)
- RPL7 (ribosomal protein L7)
- TPR (translocated promoter region, nuclear basket protein)
- MTDH (metadherin)
- PLK2 (polo like kinase 2)
- ATP1B1 (ATPase Na+/K+ transporting subunit beta 1)
- DNAJC1 (DnaJ heat shock protein family (Hsp40) member C1)
- WDR43 (WD repeat domain 43)
- LUC7L3 (LUC7 like 3 pre-mRNA splicing factor)
- CANX (calnexin)
- RPLP2 (ribosomal protein lateral stalk subunit P2)
- ADM (adrenomedullin)
- SEPTIN7 (septin 7)
- RPS19 (ribosomal protein S19)
- TSC22D2 (TSC22 domain family member 2)
- AFTPH (aftiphilin)
- CXCL2 (C-X-C motif chemokine ligand 2)
- EPRS1 (glutamyl-prolyl-tRNA synthetase 1)
- NUCKS1 (nuclear casein kinase and cyclin dependent kinase substrate 1)
- KMT2E (lysine methyltransferase 2E (inactive))
- RPS12 (ribosomal protein S12)
- PSMA6 (proteasome 20S subunit alpha 6)
- PALS2 (protein associated with LIN7 2, MAGUK p55 family member)
- UBE2B (ubiquitin conjugating enzyme E2 B)
- TCEA1 (transcription elongation factor A1)
- RPL12 (ribosomal protein L12)
- EPB41L2 (erythrocyte membrane protein band 4.1 like 2)
- MTF2 (metal response element binding transcription factor 2)
- RPS20 (ribosomal protein S20)
- TRPM7 (transient receptor potential cation channel subfamily M member 7)
- RAB8B (RAB8B, member RAS oncogene family)

Decreased expression (100):
- FRMD4A (FERM domain containing 4A)
- GPC6 (glypican 6)
- CD44 (CD44 molecule (IN blood group))
- EXT1 (exostosin glycosyltransferase 1)
- GLIS3 (GLIS family zinc finger 3)
- ASPH (aspartate beta-hydroxylase)
- IGFBP3 (insulin like growth factor binding protein 3)
- TXNRD1 (thioredoxin reductase 1)
- GAPDH (glyceraldehyde-3-phosphate dehydrogenase)
- UBC (ubiquitin C)
- FNDC3B (fibronectin type III domain containing 3B)
- SMAD3 (SMAD family member 3)
- PLOD2 (procollagen-lysine,2-oxoglutarate 5-dioxygenase 2)
- P4HB (prolyl 4-hydroxylase subunit beta)
- TSHZ2 (teashirt zinc finger homeobox 2)
- PDE4D (phosphodiesterase 4D)
- IMMP2L (inner mitochondrial membrane peptidase subunit 2)
- TFPI (tissue factor pathway inhibitor)
- RNF213 (ring finger protein 213)
- SLC7A11 (solute carrier family 7 member 11)
- EHBP1 (EH domain binding protein 1)
- VCL (vinculin)
- OSMR (oncostatin M receptor)
- FAT1 (FAT atypical cadherin 1)
- ABCA1 (ATP binding cassette subfamily A member 1)
- TMSB10 (thymosin beta 10)
- VPS13B (vacuolar protein sorting 13 homolog B)
- EFNA5 (ephrin A5)
- AHNAK (AHNAK nucleoprotein)
- NAV2 (neuron navigator 2)
- CMIP (c-Maf inducing protein)
- DOCK5 (dedicator of cytokinesis 5)
- PBX1 (PBX homeobox 1)
- EXOC4 (exocyst complex component 4)
- LOXL2 (lysyl oxidase like 2)
- ETV6 (ETS variant transcription factor 6)
- ZBTB20 (zinc finger and BTB domain containing 20)
- FUS (FUS DNA/RNA binding protein)
- MX1 (MX dynamin like GTPase 1)
- KYNU (kynureninase)
- NRP1 (neuropilin 1)
- TANC2 (tetratricopeptide repeat, ankyrin repeat and coiled-coil containing 2)
- CA12 (carbonic anhydrase 12)
- ASAP1 (ArfGAP with SH3 domain, ankyrin repeat and PH domain 1)
- KCNMA1 (potassium calcium-activated channel subfamily M alpha 1)
- MYH9 (myosin heavy chain 9)
- EGFR (epidermal growth factor receptor)
- DCBLD2 (discoidin, CUB and LCCL domain containing 2)
- TNS3 (tensin 3)
- CALU (calumenin)
- NDRG1 (N-myc downstream regulated 1)
- TUSC3 (tumor suppressor candidate 3)
- MYO1E (myosin IE)
- CP (ceruloplasmin)
- PRKCA (protein kinase C alpha)
- SCD (stearoyl-CoA desaturase)
- SPARC (secreted protein acidic and cysteine rich)
- EPAS1 (endothelial PAS domain protein 1)
- BICD1 (BICD cargo adaptor 1)
- ACTN4 (actinin alpha 4)
- RRBP1 (ribosome binding protein 1)
- PSD3 (pleckstrin and Sec7 domain containing 3)
- SPIDR (scaffold protein involved in DNA repair)
- CUX1 (cut like homeobox 1)
- ZMYND8 (zinc finger MYND-type containing 8)
- APP (amyloid beta precursor protein)
- PARP14 (poly(ADP-ribose) polymerase family member 14)
- AP2B1 (adaptor related protein complex 2 subunit beta 1)
- PHLDA1 (pleckstrin homology like domain family A member 1)
- FTH1 (ferritin heavy chain 1)
- FLNA (filamin A)
- COL4A2 (collagen type IV alpha 2 chain)
- FAM20C (FAM20C golgi associated secretory pathway kinase)
- SMYD3 (SET and MYND domain containing 3)
- RUNX1 (RUNX family transcription factor 1)
- CDCP1 (CUB domain containing protein 1)
- NF1 (neurofibromin 1)
- ZC3HAV1 (zinc finger CCCH-type containing, antiviral 1)
- STK17A (serine/threonine kinase 17a)
- PRRC2B (proline rich coiled-coil 2B)
- SHB (SH2 domain containing adaptor protein B)
- CADPS2 (calcium dependent secretion activator 2)
- HLA-B (major histocompatibility complex, class I, B)
- POLR2A (RNA polymerase II subunit A)
- SLC38A2 (solute carrier family 38 member 2)
- AGAP1 (ArfGAP with GTPase domain, ankyrin repeat and PH domain 1)
- OAS3 (2'-5'-oligoadenylate synthetase 3)
- SEPTIN9 (septin 9)
- IFI16 (interferon gamma inducible protein 16)
- IFI44L (interferon induced protein 44 like)
- FAM107B (family with sequence similarity 107 member B)
- RAI14 (retinoic acid induced 14)
- COL5A1 (collagen type V alpha 1 chain)
- SLC4A4 (solute carrier family 4 member 4)
- DGKI (diacylglycerol kinase iota)
- TPM1 (tropomyosin 1)
- BPTF (bromodomain PHD finger transcription factor)
- APOL1 (apolipoprotein L1)
- TLN1 (talin 1)
- PTH2R (parathyroid hormone 2 receptor)
